Screen: Cell-essential genes in SU-DHL-10
Species: Homo sapiens
Database: BioGRID ORCS
Description: Genes with a Scaled Bayesian Factor (BF) greater than 0 were identified as fitness genes (hits) for this cell line in this CRISPR screen. The modified BAGEL analysis computed gene-level BFs by the sgRNAs by averaging them instead of summing them. A 5% FDR threshold was used.
Cells: SU-DHL-10 (Diffuse Large B-cell Lymphoma Cell)
Setup: Timecourse, 14 Days
Phenotype: cell proliferation
Library: Human CRISPR Library v.1.1 (CRISPRn, knockout, Cas9)
Format: Pool, negative selection
Genes scored: 17995
Analysis: BAGEL
Hit criterion: Score.1 (Bayes Factor) > 0.0
Study: Behan FM (2019), PMID 30971826

Hits (1430):
YRDC, USP17L5, UBL5, UBE2M, UBE2J2, TUBB, TBCB, TBC1D3F, SNRPA1, SH3GL1, RPS8, RPS3, RPS29, RPS28, RPS21, RPS15, RPS12, RPS11, RPP21, RPL5, RPL37A, RPL34, RPL3, RPL26, RPL15,
RPA1, RGPD6, RAN, PUF60, PSMA7, PRPF38A, PRPF19, PRAMEF6, PRAMEF5, PPWD1, POLR2K, POLR2A, PLGLB2, NPIPA5, MCL1, KRTAP5-10, H2BC7, H2BC3, GTPBP4, FAM86B1, EIF4A3, DNM2, DHFR, BIRC5, BCL2L2-PABPN1,
ATP6V0D1, ADSL, SRSF2, RPL22, PLK1, EIF3F, RPS14, POP5, DARS1, INTS11, PFN1, KIF11, SEC13, MARS1, VMA22, LUC7L3, RPS23, ACSL4, HSPA9, DHDDS, MARS2, SF3B5, GPX4, RUVBL2, ANAPC10,
ACTR2, CAD, PSMB3, ARL2, TIMM13, POLD1, ATP6V0C, RANGAP1, RPS19, MTHFD1, SCD, FPGS, PHB1, XAB2, 729574, EEF2, SF3B2, EIF5A, CDC27, HSPA8, EIF4A1, RPS20, SF1, TRMT112, NARS1,
PPP2CA, LRR1, GPN2, UBE2G2, SARS2, POLR2B, RPL23, KIF23, ACTL6A, PSMG4, SNRPE, WDR1, SOD2, BANF1, WDR33, RACK1, QARS1, PSMA3, POLR2C, SNRPD3, ATP6V1A, PHB2, SMU1, RPA3, SNU13,
PCYT1A, RPS4X, MRPS21, TOP2A, GMPS, PGD, RBM14, CDIN1, UBE2I, IARS1, NAT10, RCC1, DAD1, SF3A3, DTYMK, PSMB4, SRP19, EED, MAD2L1, XRCC6, PAK1IP1, TUFM, EEF1A1, LYRM4, THOC2,
RPS15A, RPL30, RHOA, TSR2, GTF2A2, RRN3, LONP1, SLC25A1, CARS1, CPSF3, TAF6L, MED11, PCBP2, RPL12, YBX1, DDOST, FNTB, POLR2F, DTL, EIF2B4, ALG2, DKC1, RPAP1, RPL24, ALG1,
RPF2, DYNC1I2, INTS6, RPL32, COPB1, POLR3A, CFL1, CDK6, MFN2, NCBP1, LCE2A, SUPT16H, PNPT1, SNRPF, KDSR, RRM1, ERH, NIFK, POLR1F, TUBGCP4, SPOUT1, PPP4C, OGT, RBMX, ARPC4,
SUPT5H, TAFAZZIN, CDK9, WDR18, PCNA, VPS25, DBR1, HNRNPL, CSE1L, ESPL1, MAK16, TCP1, RSL1D1, NOP58, NAA50, SUPV3L1, ORC6, RPL18A, CAPZB, RBBP4, NUTF2, RPL19, EMC7, RPS7, MAT2A,
MRPL38, ACTB, LTO1, ERCC3, COA5, ERVW-1, PRPF31, IFITM3, IL9R, NCLN, EIF6, ATP6V1H, COX17, GMPPB, POLR3B, SOD1, GUK1, MRGBP, GOLGA6A, SRSF3, DAP3, ATP2A2, PLK4, DHX9, TTC27,
ZBTB35, WDR43, GNAI2, PRELID1, RPSA, CDK7, ALG1L1P, ALDOA, SRSF11, VDAC1, LCE1E, EMC3, LSM2, RPS5, COPS5, RPL7A, RPLP1, RPL13, CDS2, RPL7, PRMT1, PRELID3B, PRAMEF11, NELFCD, IPO11,
DMAP1, PPAN, CTDP1, GTF2E2, TRNT1, WEE1, GTF2B, SNW1, ABCE1, RPL27A, RPS27A, PCID2, CNOT3, RPL13A, YARS1, PMPCB, MRPL47, OSGEP, CIAO3, COPB2, GGPS1, TRAPPC1, RBBP5, MED12, SARS1,
MED22, WDHD1, MVD, RPP38, POU2AF1, SS18L2, RRS1, SUZ12, MRPL55, HMGCS1, RBX1, AP2S1, TSLIG1, CCT8, CDC16, NPLOC4, COPZ1, DHX37, POLR2E, LAS1L, RPL23A, TRIAP1, CPSF2, SNRPD1, SNRPG,
RTCB, DIMT1, RPA2, GINS1, GTF3C5, MLST8, PSMD12, UBE2K, CKAP5, PSMA2, RAC2, CCNK, AQR, BCS1L, CDK1, MARCHF5, INTS9, WDR75, SUPT6H, DHODH, DDB1, RAD51, PSMA1, VARS1, POP1,
NHLRC2, ARFRP1, VCY, SF3B6, MDN1, HEATR1, SLC7A1, DHX35, EIF3B, ISCU, CENPM, RPL36, PTDSS1, MTG2, PWP2, NUS1, NAPA, BLTP1, TIMM9, EIF2B2, ABCB7, PARS2, USP39, GGTLC2, CHMP2A,
MRPL57, FANCD2, DDX54, GINS2, ZNG1A, CCT6A, AFG2B, SLC16A1, GSPT1, NMT1, CCT4, MRPL34, SDHC, UXT, SMARCB1, SACM1L, ENY2, TADA2B, NSL1, THOC5, RPL11, EFTUD2, CDC7, MRPL10, UBR4,
H2AC14, RPLP2, CCNA2, CPOX, UTP20, BRD4, CHKA, RPL36A, VCP, DHX36, DUT, RIOK2, FDPS, RABL2A, VMA12, BCAS2, UFD1, ANAPC1, PPCS, EPRS1, NUP155, MBNL1, PAM16, SRSF1, UBTF,
TUBGCP6, IGBP1, PISD, EXOSC4, DHX15, TOP1, ILF3, WDR77, RPP30, SYS1, GTF2E1, RPL17, U2AF1, MED31, SNRNP25, RPS16, COPS2, H2BC13, SMC1A, ADIPOR2, LSG1, PRPF8, ELOB, ZNF407, PPIL4,
CCT3, SKP1, TUBGCP3, MCM3AP, MEN1, MYH9, SRPK1, PRC1, MYC, CDC37, EIF3A, COG1, MED24, VPS16, EXOSC9, DDX20, MRPS25, U2AF2, CENPA, NDC1, NAA20, ALYREF, SDE2, CINP, CMPK1,
RFC4, ACTR6, ACTR3, KARS1, NEDD8, PPP1R8, FANCI, CTCF, DHX16, TUBA1B, ACTR10, CRNKL1, RPN2, NUP88, TOMM22, RTF2, CDC20, SF3B3, OPA1, SART3, MRPL21, DDX47, GAK, TOP3A, ACLY,
ANKLE2, CHEK1, UTP4, DDX21, COPA, BRF1, AP2M1, POLR2G, TP53RK, FLVCR1, LSM5, TTC7A, LARS1, MCM6, NRDE2, TFDP1, GRPEL1, SMC4, RPL10A, SPC25, WBP11, MRPL28, XPO1, POLR2I, UQCRQ,
PSMD6, NEDD1, RPL21, PRPF38B, GET3, SUPT4H1, RPL8, FARSB, IMP4, GTF3C2, NPM1, TTC1, RIC1, SEC61A1, MED14, FARS2, NDRG3, EZH2, EXOSC3, SPDL1, TAF13, RPL31, MCM5, F8A3, NSF,
COPS8, ZPR1, YJU2, CDT1, RBBP6, SAMM50, TELO2, GNB1L, TXNL4A, WARS1, RER1, PDPK1, DDX10, ZMYND8, FDX2, DNMT1, NKAP, TARDBP, TUBGCP2, PSMC3, ETNK1, RHOQ, EIF4E, PLRG1, SNRPB,
MED6, SLU7, RIOK1, EIF5AL1, TERF1, EIF3D, TLK2, SNRPC, TRAPPC8, PRPF3, MRPL36, SNAPC3, PTPMT1, GTF3C4, PDRG1, PES1, NUDT21, ELMO1, CDC42, FBXW11, MED23, EIF2S3, RPL18, UBA6, BRPF1,
ELOF1, UTP25, ATP6V1G1, TAF1B, EXOC3, WDR82, EIF3J, POLR1C, ADSS2, EXOC6, MRPS14, TPI1, NDOR1, FDFT1, CDC26, TFRC, RAB14, MIOS, DPY30, WNK1, SF3A2, RPS24, NUP85, UBA52, SRSF7,
WDR24, GARS1, CCT2, ATP1B3, NUP50, TRAPPC3, ATP6V1E1, TAF1C, POLR2L, ATIC, RPL14, SSU72, PNO1, NELFB, PTCD3, FECH, MCM4, CNOT1, RFC5, ATP6V1C1, CTU1, EMC1, RPS9, HAUS1, PRIM1,
TPR, NAPG, CDC45, TUBG1, MOCS3, CDC123, NCAPG, DNAJA3, PSMD11, SRP54, SNRNP200, MRPL43, MED28, PPIL1, KRTAP4-11, UQCRFS1, H2AB1, AARS1, PSMC6, UPF2, SLC7A5, GPN1, DARS2, ATP6V0B, RCL1,
PRPF4, UTP15, ILF2, NAMPT, RFK, FNTA, CIAO2B, GOLGA8M, RABGGTB, TARS1, RPS13, HNRNPH1, UBE2T, EIF4E2, TIMM22, MRPL41, COX6C, GPKOW, PPA2, SEPHS2, NCAPH, FARSA, YAE1, PDCD7, MCM2,
EIF3I, CTNNBL1, BNIP1, TFAM, BRIX1, XRCC5, RPL4, ATP6V1D, SCGB1C1, MSTO1, CENPK, RPL7L1, RRAGA, EXOSC7, BRF2, NRBP1, RTEL1, ATP6V1B2, SRBD1, TICRR, MED29, LAMTOR3, TXNL4B, SF3A1, PSMA5,
RAB5IF, UMPS, EXOSC2, THAP11, ORC4, AHCTF1, WDR7, COX4I1, KAT8, CCT7, CSTF3, SUPT20H, TRAPPC2, NOL9, GNL3, WDR48, NUBP1, PPIL2, PPP1CB, CDIPT, GEMIN8, GET1, GFPT1, GATB, AGPAT1,
SMC3, SF3B4, BUB3, MRPL46, TRAPPC5, CCNH, SSRP1, LARS2, ATP6AP2, DSN1, ZNG1C, ATXN7L3, MRPS12, ENO1, CWC22, DOCK2, WDR3, CEPT1, TTI1, DGCR8, GNG5, ATL2, MRPS34, PMF1, RFC3,
SAE1, SAP18, PKM, PSMC1, NVL, USP5, MRPS27, UQCRC2, GEMIN5, AAMP, HJURP, PPA1, RPL6, RPLP0, SNRPD2, SDHB, RPL38, CRLS1, HNRNPK, U2SURP, PSMA6, CDC73, SNRNP70, COPE, CHCHD4,
RRP9, CTPS1, FCF1, SYMPK, UPF1, RRM2, TAF10, UTP23, FIP1L1, NOL6, PNN, HSD17B12, YARS2, LETM1, UTP18, MAX, DDX18, ERCC2, PSMB6, XRN2, HSD17B10, PFDN2, POTEJ, WDR70, KCNQ5,
EIF4H, ISY1-RAB43, GTF3C1, RAE1, RNF113A, H2BC15, MRPL11, ARCN1, MED18, H3-4, NHP2, TAF1, COX11, MBTPS2, SLC35B1, POP7, NUF2, AGPAT3, POLR2D, POLR3C, CRIPTO, LSM4, SLC38A1, MRPL37, POLA2,
PAF1, SNRNP40, EMC2, BCL6, RALA, NOC2L, PRR13, ZCRB1, CIAO1, GRWD1, CHAF1B, STRAP, GNB1, SEPSECS, SUPT7L, IFNA1, KIN, TIMM10, TMED10, TEX10, EP300, NUP43, PPP1R15B, FDXR, RPS6,
RBM17, AFG3L2, HSCB, KCMF1, KRTAP10-4, MRPL17, MTREX, SNAPC1, ARIH1, EIF1AD, FCGR1BP, GET4, CMTR1, RGP1, TSG101, SMC6, SNAPC5, CHAF1A, PGAM4, ZBTB17, PDSS1, RFWD3, ELP3, CCNC, WDR12,
GEMIN6, WDR25, POLR3F, PSMD2, TUBA1C, WBP1, ANAPC5, STRIP1, SDHD, RPL37, SGF29, PSMG3, POLD3, ATP6AP1, IMPDH2, RAMAC, CENPW, PRAMEF7, EXOSC6, NOL10, NSA2, TTC4, PSMB2, VPS18, DMXL1,
COX5B, TFB2M, PCBP1, ELOC, DHFR2, RMP64, BCLAF1, CCT5, NIP7, TMEM183A, NOPCHAP1, UQCRC1, PEDS1, SCFD1, NOP56, DR1, SNRNP27, NUP153, PABPC1, USPL1, SMG7, DYNLRB1, MRPS35, ALG11, BTAF1,
RRAGC, NFRKB, TRMT5, UBB, LIN52, KRTAP5-6, NMNAT1, H2AB3, ARID2, POM121C, IPO13, NMD3, EXOC5, GINS4, INCENP, HCFC1, ARF6, MCRS1, VCX2, TRIM49D1, TOMM70, MEPCE, LTAP1, MYBBP1A, WASF2,
BAK1, NAA25, DDX49, PABPN1, PGGT1B, NAA15, EIF2B5, ARMC7, RBM19, NOMO2, RPL35A, DHX29, HNRNPU, CLNS1A, GCLC, H2AC16, ZNF236, ZRSR2, DENR, MRPL45, KRTAP9-4, AIRIM, HK2, PPP1R14B, MED27,
EMC4, PCYT2, MRPL44, AFF2, TAF7, ARF1, TRPM7, RPL27, CCDC86, HNRNPC, DNLZ, INTS8, SLC25A38, VCX, INTS7, AK4, NUDC, POLR1B, NUP160, LCE1F, MED30, TUBGCP5, POLR3K, RTTN, AATF,
DHX33, PSMD3, DHX8, SLC2A1, RMP24, MPHOSPH10, MZT1, CENPC, UTP6, RBM25, EIPR1, DCTN5, NLE1, DSCR4, VIRMA, MRPL4, PRPF40A, MRPS18A, SPCS2, YTHDC1, MRPS18C, NUP214, POLD2, KRTAP5-11, UQCR10,
LIMS4, KPNB1, MMS22L, WDR36, NELFA, YKT6, POLE, TINF2, SPCS3, NUCLEOLIN, PMF1-BGLAP, RANBP3, VPS51, IMP3, GPS1, BCL2L1, AK2, PRMT5, CFAP20, STRBP, PHAX, KRTAP19-7, NCOA7, HMGA1, RAD21,
TRIM49, SEH1L, RNF20, MRPL53, LPCAT3, EXOSC5, MCM10, LCE2B, RAB6A, TCF3, COASY, BIRC6, ISY1, TAF5L, LSM7, COX15, ISCA1, SKIC2, H2BC18, MIX23, DDX24, MGAT1, RBMXL1, PPIE, POT1,
DEFB103B, RPS2, ETF1, TSEN2, ZNF830, HUWE1, ALG14, MRPL54, ELL, RPS18, PTTG1, TAF1A, FNIP1, MED21, TPX2, DNAJC11, UNC50, ADAT3, RABIF, BRD2, DDX41, MTBP, RAD51C, VPS37A, VPS50,
H2AZ1, MSMO1, RAB10, DNAJC19, ACACA, JTB, DYNC1H1, DDX27, COX20, URI1, KRTAP5-8, TNPO3, PELP1, EEF1B2, DDX56, RPTOR, MBD2, BUD23, PDCD11, URB1, SASH3, TOMM40, IDI1, EEFSEC, YTHDF2,
RINT1, CUL3, GEMIN2, DNAAF10, MRPL48, NDUFB9, RBBP8, RNGTT, CAB39, TNPO1, CFAP298, ATF4, OIP5, RWDD4, VPS54, COX5A, TRRAP, CXXC1, FBXO5, PDE7A, MMS19, SKP2, TOMM20, CCDC144A, TADA1,
CSNK2B, ELP1, ATR, HAUS6, YME1L1, RRP7A, SPC24, ZNF492, FAM25A, DENND10, CENPN, EIF1AX, PIK3CD, NUFIP1, RPP14, ICE1, MRPS10, SUDS3, TXN, RSL24D1, RAB5C, HAUS4, PAX5, GFM1, TTF2,
MRPL35, ORC1, EGR2, PSTK, MCTS1, KCNJ12, EXOC1, SLIRP, TFAP4, ZNF705D, STEAP1, MVK, ACTR8, PITPNB, TIMELESS, ISG20L2, FKBP1A, GBF1, PAFAH1B1, CHCHD3, KDM5C, SFPQ, PNMA6A, GTF2H1, POP4,
TBL3, RBM8A, POTED, CDC6, MRPL18, UROS, EIF2B3, DUXA, SHQ1, WDR5, MRPS22, TFIP11, GNL2, CCDC59, SKIC8, DCAF15, PSIP1, MRPL23, GABPB1, ANAPC2, SDAD1, ARL1, DROSHA, GTF3C3, KANSL2,
IARS2, RPAP3, EFR3A, UBE2D3, MASTL, COX14, RPE, MRPS28, FLCN, LDLRAP1, WDR59, MBTPS1, LCE2C, BMS1, MCM3, TRIM28, ECD, NOL7, UQCRH, SINHCAF, EIF3C, SRP68, TRAPPC11, LTV1, FCHO1,
HINFP, EXOC7, ITSN2, SMNDC1, KRR1, VMP1, KAT7, NGDN, BOP1, PSMB1, CAP1, KRTAP4-2, NUP133, GPN3, FGFR1OP2, AKT2, NOP16, POMP, NDC80, IPMK, DEXI, STX18, CDCA8, PWP1, PTBP1,
BCCIP, SCO2, MRPS33, HNRNPA2B1, MATR3, TTI2, RPS10, CCDC12, SSX2, EIF5, MRPL15, LSM10, LCE1A, UBAP1, VCF2, SCAP, ARMH3, BRD7, RICTOR, SRRT, GTF2A1, TAF12, SKIC3, ANAPC4, CWF19L1,
POLA1, SMC5, GEMIN7, ITPK1, LPIN1, CHORDC1, SPANXA2, H2AC17, PRKRA, ARPC2, IRF8, UROD, PRPF6, SPRTN, VPS39, KRTAP21-1, COX7C, RPL36AL, DNAJC9, POLR3E, ATP5MG, LGALS9C, NASP, TBCD, PSMC4,
EARS2, IPPK, GINS3, RAB1B, NAA38, NDUFB3, NOM1, DDX6, TMA16, TYRO3, INTS3, H2BC8, EXOSC8, NOP14, CS, KEAP1, MRPS6, NOP53, USP10, AHCY, RARS1, EIF2AK4, MRPL39, LIN9, MCMBP,
SRRM1, HBS1L, GTF2IRD2B, PGRMC2, RANBP1, CLASRP, LSM3, ARPC3, ABHD17A, RPS19BP1, PRAMEF22, HAUS8, HDAC3, COPS4, CSTF1, FANCA, MED7, HAUS7, UCHL5, DENND4A, SFSWAP, DDX46, PREB, TIPIN, PSMB7,
FSAF1, ARL8B, ARGLU1, EXOC8, CDK11A, MRPS17, SEC61B, INO80, DPH3, YJU2B, BTBD7, DDX52, ACTR5, RAB18, THOC3, IFNA13, SRFBP1, METAP2, MRPL9, OTOP1, WARS2, RRP1, LIG1, H2AC6, INO80B,
HGS, RNPC3, CLSPN, MED9, CHMP6
